Gene list: succinylsulfathiazole-4265
Species: Homo sapiens
Database: Harmonizome dataset CMAP Signatures of Differentially Expressed Genes for Small Molecules
Set type: small molecule perturbation
Association: gene-small molecule associations by differential expression of gene following small molecule perturbation
Measurement: gene expression by microarray

Increased expression (99):
- ABAT (4-aminobutyrate aminotransferase)
- ACE (angiotensin I converting enzyme)
- ADGRG1 (adhesion G protein-coupled receptor G1)
- AFF2 (ALF transcription elongation factor 2)
- AGXT (alanine--glyoxylate aminotransferase)
- ALOX15B (arachidonate 15-lipoxygenase type B)
- ALPI (alkaline phosphatase, intestinal)
- APOF (apolipoprotein F)
- ARNT (aryl hydrocarbon receptor nuclear translocator)
- ARSD (arylsulfatase D)
- ATXN2L (ataxin 2 like)
- AVPR1A (arginine vasopressin receptor 1A)
- BMP10 (bone morphogenetic protein 10)
- BRF1 (BRF1 general transcription factor IIIB subunit)
- C1QL1 (complement C1q like 1)
- CD19 (CD19 molecule)
- CDH6 (cadherin 6)
- CELF2 (CUGBP Elav-like family member 2)
- CHRNA6 (cholinergic receptor nicotinic alpha 6 subunit)
- CNOT3 (CCR4-NOT transcription complex subunit 3)
- COL9A3 (collagen type IX alpha 3 chain)
- CPN2 (carboxypeptidase N subunit 2)
- CRH (corticotropin releasing hormone)
- CSF1 (colony stimulating factor 1)
- CST1 (cystatin SN)
- CYSLTR1 (cysteinyl leukotriene receptor 1)
- DDX28 (DEAD-box helicase 28)
- DUOX2 (dual oxidase 2)
- DUX4L8 (double homeobox 4 like 8 (pseudogene))
- EDN3 (endothelin 3)
- EPHA3 (EPH receptor A3)
- FAM149B1 (family with sequence similarity 149 member B1)
- FGB (fibrinogen beta chain)
- FGFR3 (fibroblast growth factor receptor 3)
- FLT3LG (fms related receptor tyrosine kinase 3 ligand)
- FOXL1 (forkhead box L1)
- GAS1 (growth arrest specific 1)
- GASK1B (golgi associated kinase 1B)
- GNRH1 (gonadotropin releasing hormone 1)
- GPC3 (glypican 3)
- GRIA3 (glutamate ionotropic receptor AMPA type subunit 3)
- GRIK3 (glutamate ionotropic receptor kainate type subunit 3)
- GRM8 (glutamate metabotropic receptor 8)
- GUCA2A (guanylate cyclase activator 2A)
- HOXD13 (homeobox D13)
- HPGDS (hematopoietic prostaglandin D synthase)
- IBA57 (iron-sulfur cluster assembly factor IBA57)
- IGFALS (insulin like growth factor binding protein acid labile subunit)
- INS (insulin)
- KCNC1 (potassium voltage-gated channel subfamily C member 1)
- KLK13 (kallikrein related peptidase 13)
- KRT14 (keratin 14)
- KRTAP1-3 (keratin associated protein 1-3)
- KRTAP5-9 (keratin associated protein 5-9)
- LARGE1 (LARGE xylosyl- and glucuronyltransferase 1)
- LINC00652 (long independently transcribed non-coding RNA 652)
- LRRC75B (leucine rich repeat containing 75B)
- LST1 (leukocyte specific transcript 1)
- MAN2A2 (mannosidase alpha class 2A member 2)
- MNMIP1 (manchette microtubule inner protein 1)
- NEFM (neurofilament medium chain)
- NF1 (neurofibromin 1)
- NFKB2 (nuclear factor kappa B subunit 2)
- NHLH2 (nescient helix-loop-helix 2)
- NPR1 (natriuretic peptide receptor 1)
- NR2F6 (nuclear receptor subfamily 2 group F member 6)
- NTRK3 (neurotrophic receptor tyrosine kinase 3)
- NUMA1 (nuclear mitotic apparatus protein 1)
- OR2F2 (olfactory receptor family 2 subfamily F member 2)
- OTOF (otoferlin)
- PADI4 (peptidyl arginine deiminase 4)
- PIPOX (pipecolic acid and sarcosine oxidase)
- PLVAP (plasmalemma vesicle associated protein)
- PRUNE2 (prune homolog 2 with BCH domain)
- PTPN22 (protein tyrosine phosphatase non-receptor type 22)
- RASGRF1 (Ras protein specific guanine nucleotide releasing factor 1)
- RIN3 (Ras and Rab interactor 3)
- RS1 (retinoschisin 1)
- SCGB2A1 (secretoglobin family 2A member 1)
- SEMA6A (semaphorin 6A)
- SH3PXD2A (SH3 and PX domains 2A)
- SLC10A1 (solute carrier family 10 member 1)
- SLC16A6 (solute carrier family 16 member 6)
- SLC22A7 (solute carrier family 22 member 7)
- SPINK1 (serine peptidase inhibitor Kazal type 1)
- SPINK5 (serine peptidase inhibitor Kazal type 5)
- STK3 (serine/threonine kinase 3)
- SYT13 (synaptotagmin 13)
- TBC1D2 (TBC1 domain family member 2)
- TBKBP1 (TBK1 binding protein 1)
- TOX3 (TOX high mobility group box family member 3)
- TRGV5 (T cell receptor gamma variable 5)
- TRPC7 (transient receptor potential cation channel subfamily C member 7)
- TRPM3 (transient receptor potential cation channel subfamily M member 3)
- UBA7 (ubiquitin like modifier activating enzyme 7)
- VNN1 (vanin 1)
- ZBTB7A (zinc finger and BTB domain containing 7A)
- ZC3H7B (zinc finger CCCH-type containing 7B)
- ZNF407 (zinc finger protein 407)

Decreased expression (97):
A1CF, ANOS1, AP1AR, BBC3, BGLAP, BNC1, C1R, CBL, CCP110, CHRNB1, CTC1, CUZD1, CWF19L1, DIPK1A, ENTPD7, ETNK2, FAT4, GABRA2, GMEB1, GTF2A1, H1-4, H2AC18, H4C4, HOXA1, IDI2-AS1,
IPO8, KCTD17, KIF13A, KLHL25, LATS1, LMO7, LOC100286895, LRRC37A4P, MAPK12, MCC, MCTP2, MGC12488, MRM1, MX1, NPM3, NRTN, OPA3, PAK3, PALMD, PARP11, PGPEP1, PIP, PLA2G4A, PLA2G7, PLBD1,
PLCD1, PLPPR4, PMCH, PODNL1, POLR1F, POLR1HASP, PPP4R3B, PRELID3A, PRF1, PRKG2, PRPH, QSER1, RAB36, RAI2, RIGI, RNF126P1, RPH3AL, RPL23AP32, RRAGB, SAMHD1, SAMSN1, SAYSD1, SCG5, SHROOM2, SLC12A8,
SMARCD3, ST3GAL5, STAG3L4, SYCP2, TAF15, THBS3, TM6SF1, TMEM132A, TMEM242, TNFSF15, TRAC, TSPAN8, UCP1, VGLL3, VN1R1, ZBTB6, ZFP30, ZNF215, ZNF33B, ZNF675, ZNF778, ZXDC
